# CRCGN014_HEPG2_24H:P22

Organism: Homo sapiens
Source: Harmonizome dataset Carcinogenome Chemical Perturbation Carcinogenicity Signatures
Set type: small molecule perturbation
Association: gene-small molecule perturbation associations by differential expression of gene following small molecule perturbation
Measurement: gene expression by L1000 assay

tolazamide 40.0 um perturbation at 24 h in HEPG2 (Carcinogenome)

Increased expression (32):
ABCC5, MLLT11, SYNE2, ADGRE5, MAMLD1, RELB, HERC6, ST3GAL5, CYCS, KCNK1, NOTCH1, EPHA3, CHEK2, UBQLN2, CIAO3, CCNF, PPARG, INPP4B, CXCR4, HEBP1, GRB10, SATB1, EPHB2, AMDHD2, RRAGA,
MAP7, NUP133, CXCL2, INPPL1, ABCA4, SFTPB, MICALL2

Decreased expression (26):
- LDHD (lactate dehydrogenase D)
- KDM3A (lysine demethylase 3A)
- CDKN1B (cyclin dependent kinase inhibitor 1B)
- DNAJA3 (DnaJ heat shock protein family (Hsp40) member A3)
- UGDH (UDP-glucose 6-dehydrogenase)
- POLR2I (RNA polymerase II subunit I)
- PCNA (proliferating cell nuclear antigen)
- TLR4 (toll like receptor 4)
- C2CD5 (C2 calcium dependent domain containing 5)
- HACD3 (3-hydroxyacyl-CoA dehydratase 3)
- DUSP11 (dual specificity phosphatase 11)
- OXA1L (OXA1L mitochondrial inner membrane insertase)
- HERPUD1 (homocysteine inducible ER protein with ubiquitin like domain 1)
- FIS1 (fission, mitochondrial 1)
- GADD45A (growth arrest and DNA damage inducible alpha)
- CRK (CRK proto-oncogene, adaptor protein)
- IARS2 (isoleucyl-tRNA synthetase 2, mitochondrial)
- ITGB1BP1 (integrin subunit beta 1 binding protein 1)
- PRPF4 (pre-mRNA splicing tri-snRNP complex factor PRPF4)
- UCHL1 (ubiquitin C-terminal hydrolase L1)
- TRIB3 (tribbles pseudokinase 3)
- ALDH1A1 (aldehyde dehydrogenase 1 family member A1)
- TRIM32 (tripartite motif containing 32)
- WDR47 (WD repeat domain 47)
- RNF167 (ring finger protein 167)
- CTSG (cathepsin G)
